VTP-27999
Homo sapiens, Enrichr library LINCS L1000 Chem Pert Consensus Sigs

Set type: genes differentially expressed after treatment with a drug or compound
Resource: https://maayanlab.cloud/sigcom-lincs/#/Download

Up-regulated or higher (247):
ATF3, TWF1, NUDT21, FST, ATP5MC1, APOM, RPA3, ACAT1, SDC2, MT1F, EMC6, MFAP5, STOM, LASP1, LSM3, TXNL4A, CLU, PDE1A, PROM1, SAMSN1, LYRM4, CXCL2, MRPL11, METRN, NDUFB11,
IL15, RAB33A, NDUFB5, SUV39H1, KLK10, MXRA5, MBD2, PRIM1, CBR3, PSMB4, WSB1, RPP30, CXCL12, PTHLH, ITGB1BP1, ACSL4, MT1HL1, MT1X, ARL8B, CHSY1, MRPL15, ZBED2, ACSL3, ARL6IP1, PCNA,
PPIF, VCAN, CHMP1B, PTP4A1, REEP5, HHEX, UGT2B28, CYP1B1, SLC35A3, UXT, TFRC, CLIC5, LYPLA1, LGALS4, CRIP1, B3GNT2, PLK1, EAPP, VTCN1, SRGN, CXCL3, AK4, CDCA4, GPER1, GOLT1B,
ABCC5, TBC1D9, CIB1, SNAP25, TIMM10, SLC4A4, PSMB3, ZNF586, GHITM, CLDN8, MRPS16, NRIP3, NAT1, TXNIP, TYRP1, LSM5, CDH2, INHBB, HOPX, PSMD10, DKK1, ARHGDIB, GLA, S100A9, IFRD2,
RGCC, NXT2, GATA6, DNAJC9, MED21, YIPF5, TM9SF3, KLF10, GLUL, COX7A1, ADAMTS5, PDE2A, GPRC5A, MAB21L2, PALMD, NXT1, C1QBP, MT1G, MAN1A1, SNRPG, KRT7, EMP1, SCRG1, PSCA, GUK1,
SLC2A10, CTNNAL1, TMEM160, AZIN1, EHF, PPP2R3C, NDUFV2, DHRS9, YWHAB, HAT1, TM4SF1, CFH, NT5E, VAMP8, UBL5, ADAM9, HSPD1, NPR3, CKS2, ARHGAP29, MT2A, THBS1, GABRP, ACKR3, GINS2,
MAMLD1, BCL2A1, SSR3, ANPEP, GPX3, PPIH, MED28, GJA4, PHLDA1, MRPL39, EIF5A, KLK11, ACAT2, RAB1A, COL3A1, TMPRSS3, PECR, GSTO1, CENPX, LMO2, CD93, TCIM, DCXR, TMT1A, MSH2,
RPRD1A, ASRGL1, SST, APOLD1, CHST15, RARRES1, ELK3, CPS1, PRKAA1, ICAM3, TGIF1, SGCE, CSRP2, CAPZA2, CCNE2, ZNHIT3, PSMB6, MAPK13, CKS1B, BCCIP, SLC5A6, PLPBP, ERLIN1, MDFIC, PIP,
COLEC11, ERG, TMEM38B, CYP2E1, OAT, SNRPD1, COL10A1, MT1H, LPL, MT1E, YES1, PDE4B, CCNC, DOK5, JAM2, LSM1, MAGOH, EVI2A, S100P, PLSCR1, RELN, LGALS3, TMEM14B, SLK, PEG3,
RCAN1, PDGFRA, KCTD12, ASAP2, AREG, CLDN10, MAGT1, CMC2, RAB11FIP1, GPX7, NR3C1, E2F2, DNAJB4, KRT19, SEH1L, ACTA2, NAB1, KRT23, ICAM2, DEFB1, GATM, PCK1

Down-regulated or lower (244):
ABCC10, ABCC3, ACTA1, ADARB1, ADCY1, AFF1, AGL, AKAP12, AP3D1, AQP3, ARG2, ATP2B4, ATP5F1B, ATP9A, ATXN10, AUTS2, BCAM, BCHE, BEX3, BICRAL, BPTF, CACNA2D2, CAMK2N1, CAPN1, CAST,
CCDC69, CCN3, CCR7, CD44, CD70, CD81, CD9, CDC25B, CDK18, CEACAM5, CELSR1, CEP68, CHAC1, CHI3L1, CKAP4, CKB, CNPY3, CNTNAP2, COCH, COG7, COL21A1, COL4A5, COL4A6, COL6A1, COL6A2,
COLEC12, CPA3, CPB1, CSF1R, CST1, CTSB, CXADR, CYFIP2, CYP4B1, DAPK1, DCAF6, DCLK1, DEGS1, DENND5A, DES, DKK3, DNAJA3, DST, DYNC1I1, ENAH, ENO2, EPHX1, ESYT1, EXT1, EYA1,
FAM117A, FBLN1, FLNA, FN1, FSTL1, GABBR1, GATA2, GDF15, GNAS, GPM6B, GPNMB, GSDME, GSPT2, GSTT1, GTF2IRD1, GYS1, GZMK, HERC6, HOMER2, HOXB13, HPGD, HSPA2, HSPA8, ID1, IFI44L,
IFITM3, IGFBP4, IL7R, IRF9, IRS2, ITGA3, ITM2C, JUNB, KCNN2, KLK2, KRT13, KRT6A, LAMP3, LAPTM4B, LEF1, LGALS3BP, LGR5, LTB, LTBP1, LY6E, MAGEA4, MAGED1, MAN1C1, MAOA, MAP3K5,
MAP4K4, MAPKBP1, MARCKSL1, MBNL2, MBOAT7, MEIS2, MELK, MICAL1, MICAL3, MICALL1, MLPH, MMP9, MOXD1, MS4A1, MX1, MYLK, NDNF, NDRG1, NECTIN2, NEFH, NEK9, NELL2, NEO1, NFATC3, NOP2,
NVL, NXN, OFD1, P3H2, PACSIN3, PCDH9, PDGFC, PFKL, PFKM, PFKP, PGGHG, PIEZO2, PIGB, PIK3R1, PLCB1, PLD3, PLEC, PLEKHA5, PLOD1, PLXNB2, PON3, PRAME, PRDX2, PRKCB, PRODH,
PRUNE2, PSIP1, PTN, QPCT, RAB5B, RBCK1, RELB, RERE, RETREG1, RNF19B, RTN1, RTN2, RXRA, S100A2, SALL1, SCG2, SCGB1A1, SEMA3C, SEMA4C, SERINC5, SERPINF1, SESN1, SFTPA2, SFTPB, SFTPC,
SFTPD, SHROOM2, SIDT2, SNCA, SORL1, SPG11, SPON2, SRSF4, SSX1, STEAP3, STIMATE, SVIL, SYT1, TACC2, TBC1D4, TBC1D8, TBX3, TFPI2, TGFB1, TGFBI, TGM2, TIAM1, TIMP1, TJP2, TLE1,
TLE5, TMC6, TNC, TNNC1, TP63, TPM2, TPP1, TPSAB1, TRIM22, TRIM68, TSPAN13, TSPYL5, TTN, TUBB2B, USP18, USP7, VAV3, VLDLR, WLS
